Organism: Homo sapiens
Source: Enrichr library LINCS L1000 Chem Pert
Set type: genes differentially expressed after treatment with a drug or compound
Resource: https://clue.io/

Up-regulated or higher (87):
AAGAB, ABCG1, ABL1, ABR, AKR1C2, ALMS1, AMDHD2, ANXA2P1, ANXA2P2, APOC1, ARHGAP28, BATF, BAZ1B, C2CD5, CA12, CACNA1D, CACNB2, CAPN9, CAPRIN1, CASKIN2, CASP6, CBFA2T2, CD40, CD6, CDH3,
CDK4, CFAP45, CGREF1, CHM, CHRDL1, CLCN7, CLDN18, CLPX, COL1A1, CRBN, CREB1, CYP2C9, DDX4, DGUOK, DLGAP1, DNMT3L, DSG2, DYRK1B, EP400, EPPK1, FAM224A, FAM53C, FBXO9, FOXM1, GHR,
GNAI2, GNB1L, GNB5, GPR12, GRIK1, GTF3C1, GUCY1B1, GUCY1B2, HADHB, HDAC6, HEG1, HUS1, IL17RC, ITGA4, KIAA0753, LAMB4, LMO4, MAMLD1, NAXD, NOL3, NOTCH1, NPAS2, NRF1, POLD4, PTK2B,
RASGRF1, SLC26A1, SMC1A, STK10, TAX1BP1, TMEM109, TMT1A, TRIM13, XK, XPNPEP3, ZC3H13, ZNF821

Down-regulated or lower (31):
TCERG1, BCL6, CYP2A6, APOA1, CALU, BMAL1, ADAMTS7, H2AC6, PAFAH1B3, H2AC8, ZNF10, NRG1, DUSP3, CACNA1I, DEGS1, LSR, ANAPC5, EED, SATB1, ZNF365, OXCT1, CCNH, STAT5B, PMPCA, ABCC6,
TBC1D1, PTPN21, PLEKHH3, CDC16, ACTR5, TIMM17B

Gene list: CPC003 HCC515 24H-reserpine-10.0
